Organism: Homo sapiens
Source: Enrichr library LINCS L1000 Chem Pert
Set type: genes differentially expressed after treatment with a drug or compound
Resource: https://clue.io/

Up-regulated or higher (89):
ADH5, ALG8, ANKRD12, ANP32A, ASGR1, ASRGL1, ATP6V0E1, C5, CAPG, CCL25, CD40, CDHR1, CHN1, CHRNA9, CLN3, COL19A1, CREB1, CTF1, CYP2W1, DNAJB2, DTL, ECD, EIF4EBP1, ERC2, ERLIN1,
GFI1, HSD17B11, IL6ST, ITGA7, ITPKA, LLPH, MAIP1, MPZL1, MVB12B, NPEPL1, NPM1, NPM3, NR0B2, NR2E3, PKLR, PLP1, PLSCR2, PLXDC1, PLXNA1, PMAIP1, PODXL, POLR3F, PPARG, PPCDC, PPP1R14B,
PRX, PTK2B, PVALB, PVR, RBM15B, REEP4, RFPL2, RFX1, RNASEH2A, RPA1, RPL18, RPL31, RREB1, RRP8, SERPINB13, SIKE1, SLC22A1, SLC29A1, SLC30A10, SLC38A6, SLC38A7, SLC3A2, SMC1A, SNCA, SOD2,
SPINK2, SQLE, SRC, SRGN, SRPK3, SSTR3, STXBP2, TAOK2, TFCP2, THAP11, TUBB6, UBE2C, UBQLN2, UTP25

Down-regulated or lower (60):
- AMD1 (adenosylmethionine decarboxylase 1)
- APPBP2 (amyloid beta precursor protein binding protein 2)
- ARHGAP25 (Rho GTPase activating protein 25)
- ARHGAP28 (Rho GTPase activating protein 28)
- ARPP19 (cAMP regulated phosphoprotein 19)
- ASGR2 (asialoglycoprotein receptor 2)
- ASIC2 (acid sensing ion channel subunit 2)
- ASPH (aspartate beta-hydroxylase)
- ATP6V1D (ATPase H+ transporting V1 subunit D)
- BECN1 (beclin 1)
- BHLHE40 (basic helix-loop-helix family member e40)
- CA12 (carbonic anhydrase 12)
- CA4 (carbonic anhydrase 4)
- CACNB1 (calcium voltage-gated channel auxiliary subunit beta 1)
- CALCRL (calcitonin receptor like receptor)
- CALR (calreticulin)
- CASP3 (caspase 3)
- CBFA2T2 (CBFA2/RUNX1 partner transcriptional co-repressor 2)
- CCL19 (C-C motif chemokine ligand 19)
- CDK2 (cyclin dependent kinase 2)
- CHMP6 (charged multivesicular body protein 6)
- CLOCK (clock circadian regulator)
- CNPY2 (canopy FGF signaling regulator 2)
- CRISP3 (cysteine rich secretory protein 3)
- CRK (CRK proto-oncogene, adaptor protein)
- CTNNA1 (catenin alpha 1)
- DCUN1D4 (defective in cullin neddylation 1 domain containing 4)
- DDOST (dolichyl-diphosphooligosaccharide--protein glycosyltransferase non-catalytic subunit)
- DNAJC9 (DnaJ heat shock protein family (Hsp40) member C9)
- DYNLL1 (dynein light chain LC8-type 1)
- EPAS1 (endothelial PAS domain protein 1)
- FAM114A2 (family with sequence similarity 114 member A2)
- FBXL12 (F-box and leucine rich repeat protein 12)
- FOLH1 (folate hydrolase 1)
- GABRG2 (gamma-aminobutyric acid type A receptor subunit gamma2)
- GAPDH (glyceraldehyde-3-phosphate dehydrogenase)
- GM2A (ganglioside GM2 activator)
- GMNN (geminin DNA replication inhibitor)
- GNAS (GNAS complex locus)
- GNB5 (G protein subunit beta 5)
- GUCY1A2 (guanylate cyclase 1 soluble subunit alpha 2)
- GYG2 (glycogenin 2)
- HDAC6 (histone deacetylase 6)
- HFE (homeostatic iron regulator)
- HMBS (hydroxymethylbilane synthase)
- LSR (lipolysis stimulated lipoprotein receptor)
- NAXD (NAD(P)HX dehydratase)
- NTRK2 (neurotrophic receptor tyrosine kinase 2)
- PNKP (polynucleotide kinase 3'-phosphatase)
- PPIG (peptidylprolyl isomerase G)
- PPIL2 (peptidylprolyl isomerase like 2)
- RETREG2 (reticulophagy regulator family member 2)
- RPL39L (ribosomal protein L39 like)
- RUVBL1 (RuvB like AAA ATPase 1)
- RXYLT1 (ribitol xylosyltransferase 1)
- SCAND1 (SCAN domain containing 1)
- SENP6 (SUMO specific peptidase 6)
- TEDC2 (tubulin epsilon and delta complex 2)
- TGFBR2 (transforming growth factor beta receptor 2)
- TPD52L2 (TPD52 like 2)

Gene set: CPC012 NPC 24H-11k-629s-10.0
